Organism: Homo sapiens
Source: Harmonizome dataset LINCS L1000 CMAP Signatures of Differentially Expressed Genes for Small Molecules
Set type: small molecule perturbation
Association: gene-small molecule associations by differential expression of gene following small molecule perturbation
Measurement: gene expression by L1000 assay

Increased expression (19):
- MME (membrane metalloendopeptidase)
- COL3A1 (collagen type III alpha 1 chain)
- CA2 (carbonic anhydrase 2)
- DHRS7 (dehydrogenase/reductase 7)
- GRB7 (growth factor receptor bound protein 7)
- COL1A2 (collagen type I alpha 2 chain)
- CPB1 (carboxypeptidase B1)
- H1-2 (H1.2 linker histone, cluster member)
- ANPEP (alanyl aminopeptidase, membrane)
- SPON2 (spondin 2)
- HSPA6 (heat shock protein family A (Hsp70) member 6)
- PLIN2 (perilipin 2)
- GABRE (gamma-aminobutyric acid type A receptor subunit epsilon)
- CD52 (CD52 molecule)
- 1060P11.3
- F13A1 (coagulation factor XIII A chain)
- ANXA4 (annexin A4)
- FGFR2 (fibroblast growth factor receptor 2)
- GAGE3

Decreased expression (6):
- AKAP12 (A-kinase anchoring protein 12)
- ASCL1 (achaete-scute family bHLH transcription factor 1)
- CHI3L2 (chitinase 3 like 2)
- GPX3 (glutathione peroxidase 3)
- MRPS2 (mitochondrial ribosomal protein S2)
- RNF167 (ring finger protein 167)

Set: BRD-A14966924_-666_MCF7_6.0_h_10.0_um
